# CRCGN015_HEPG2_48H:N18

Organism: Homo sapiens
Source: Harmonizome dataset Carcinogenome Chemical Perturbation Carcinogenicity Signatures
Set type: small molecule perturbation
Association: gene-small molecule perturbation associations by differential expression of gene following small molecule perturbation
Measurement: gene expression by L1000 assay

1,2-epoxybutane 10.81 um perturbation at 48 h in HEPG2 (Carcinogenome)

Increased expression (14):
- ZNF586 (zinc finger protein 586)
- ABHD6 (abhydrolase domain containing 6, acylglycerol lipase)
- HERC6 (HECT and RLD domain containing E3 ubiquitin protein ligase family member 6)
- PLSCR3 (phospholipid scramblase 3)
- MINDY1 (MINDY lysine 48 deubiquitinase 1)
- FPGS (folylpolyglutamate synthase)
- KLHL21 (kelch like family member 21)
- TATDN2 (TatD DNase domain containing 2)
- MYL9 (myosin light chain 9)
- OAS3 (2'-5'-oligoadenylate synthetase 3)
- KAT6A (lysine acetyltransferase 6A)
- IFIT1 (interferon induced protein with tetratricopeptide repeats 1)
- USP18 (ubiquitin specific peptidase 18)
- ZNF134 (zinc finger protein 134)

Decreased expression (17):
- SNX7 (sorting nexin 7)
- PCNA (proliferating cell nuclear antigen)
- EIF5 (eukaryotic translation initiation factor 5)
- VAT1 (vesicle amine transport 1)
- MRPS16 (mitochondrial ribosomal protein S16)
- HEATR1 (HEAT repeat containing 1)
- MT1X (metallothionein 1X)
- TSPAN4 (tetraspanin 4)
- MKKS (MKKS centrosomal shuttling protein)
- CDS2 (CDP-diacylglycerol synthase 2)
- IDH3B (isocitrate dehydrogenase (NAD(+)) 3 non-catalytic subunit beta)
- FASTKD5 (FASTK mitochondrial RNA regulator 5)
- PANK2 (pantothenate kinase 2)
- DDRGK1 (DDRGK domain containing 1)
- NSFL1C (NSFL1 cofactor)
- TMEM230 (transmembrane protein 230)
- ITPA (inosine triphosphatase)
